# CPC006 SW620 6H-narciclasine-10.0

Organism: Homo sapiens
Source: Enrichr library LINCS L1000 Chem Pert
Set type: genes differentially expressed after treatment with a drug or compound
Resource: https://clue.io/

Up-regulated or higher (192):
MAMLD1, ANKS1B, ADGRL4, FOXC2, CYP3A7, NABP1, GLRA3, USP6NL, ANKRA2, SPAG7, ADCYAP1, AKR1B1, NALF1, C11orf71, H2BC4, HOMER2, ATXN2L, EDEM3, APBB1, TAF1A, HNRNPA3, P4HA2, C1orf54, GCFC2, RASL12,
PWP1, BCL7C, FGF5, ATP5F1D, UTP14A, PPP1R17, VAPB, DNAAF2, PPP2R5C, FRY, NRF1, PPCDC, CLCN7, DYRK2, CD44, KSR1, ADAP2, ELAC2, ARHGEF17, DGKA, ARHGAP33, TCP10L3, CDH4, AMDHD2, ARID5B,
HEMK1, CYLD, ITGA4, GALNS, AOC1, FAM174C, HCFC2, HBB, ZNF91, ASAP2, LRPAP1, LMO4, DGKD, EAPP, ABCF2, LINC00597, JUN, NPM1, AQP1, ITGB1, PSMD10, CACNG4, CKAP4, GIN1, TAF4,
CFH, PKP3, DYNC1LI1, ARHGAP35, PRCP, REG1CP, TJAP1, ABCA5, LAP3, EI24, UBQLN2, GYPA, BCLAF1, NPRL2, CEP104, DGCR6L, THEMIS2, EFCAB11, RTN3, CETN1, HCCS, FGF6, RERE, GPC1, H4C11,
CA14, HDAC6, SZRD1, DYSF, TLCD3A, FBXL12, ALDH1L1, RBKS, HTR5A, SMNDC1, SLC19A4P, KCNK1, SLC35A1, INKA2, BAG4, TCERG1, CCDC6, ADRA2A, BAP1, GZMA, CDC40, CCL25, PAGR1, ADAMTS7, ODR4,
HLA-C, EGFR, FZD8, TP53BP1, OSGIN1, BCAR3, GCAT, ACKR4, CACNG5, ZNRF4, CENPF, CREB1, CTSZ, ATP2B3, AASS, ATP2C1, VWA7, RNF167, PPP2R5B, CARMIL1, COPZ2, EN1, AIFM1, EPAS1, PTPN6,
MLX, ATP2B1, CCDC59, FUT7, HFE, GP2, GPR107, OXA1L, CA4, CCND2, NOX4, OGFOD3, NPHP4, FAIM, CHD8, ELF5, PHKB, CYTH1, CCKBR, C1orf116, RAD50, RBM10, AGK, CEP164, PNP,
ATP11A, ZP2, HNRNPAB, ZNF83, SH3BP5, NR3C1, FXN, CASQ1, DGCR11, DPM2, HNF4G, RAD9A, FGF13, TAF1D, CAPN10, ANGPTL2, JPT2

Down-regulated or lower (122):
- VCAN (versican)
- ATAT1 (alpha tubulin acetyltransferase 1)
- DNPH1 (2'-deoxynucleoside 5'-phosphate N-hydrolase 1)
- FPR3 (formyl peptide receptor 3)
- CDC5L (cell division cycle 5 like)
- GRID2 (glutamate ionotropic receptor delta type subunit 2)
- ITCH (itchy E3 ubiquitin protein ligase)
- CRB1 (crumbs cell polarity complex component 1)
- ZNF10 (zinc finger protein 10)
- GNG11 (G protein subunit gamma 11)
- C6orf120 (chromosome 6 open reading frame 120)
- PRKACA (protein kinase cAMP-activated catalytic subunit alpha)
- DPF2 (double PHD fingers 2)
- ASB1 (ankyrin repeat and SOCS box containing 1)
- LSR (lipolysis stimulated lipoprotein receptor)
- CHKA (choline kinase alpha)
- RBM15B (RNA binding motif protein 15B)
- ADAM17 (ADAM metallopeptidase domain 17)
- CAPN2 (calpain 2)
- NOP14-AS1 (NOP14 antisense RNA 1)
- CRY2 (cryptochrome circadian regulator 2)
- CHD3 (chromodomain helicase DNA binding protein 3)
- ACAA1 (acetyl-CoA acyltransferase 1)
- DPY19L2P2 (DPY19L2 pseudogene 2)
- CSF1 (colony stimulating factor 1)
- CIB2 (calcium and integrin binding family member 2)
- CALR (calreticulin)
- SHLD2 (shieldin complex subunit 2)
- RRP8 (ribosomal RNA processing 8)
- ERP44 (endoplasmic reticulum protein 44)
- CLDN11 (claudin 11)
- EML3 (EMAP like 3)
- SGF29 (SAGA complex associated factor 29)
- AP3S2 (adaptor related protein complex 3 subunit sigma 2)
- HS3ST1 (heparan sulfate-glucosamine 3-sulfotransferase 1)
- ANXA2P3 (annexin A2 pseudogene 3)
- PFKL (phosphofructokinase, liver type)
- NPBWR2 (neuropeptides B and W receptor 2)
- GFI1B (growth factor independent 1B transcriptional repressor)
- DBR1 (debranching RNA lariats 1)
- ETF1 (eukaryotic translation termination factor 1)
- STK25 (serine/threonine kinase 25)
- IKBKE (inhibitor of nuclear factor kappa B kinase subunit epsilon)
- CRTC3 (CREB regulated transcription coactivator 3)
- EZR (ezrin)
- RAB27A (RAB27A, member RAS oncogene family)
- CRK (CRK proto-oncogene, adaptor protein)
- PKLR (pyruvate kinase L/R)
- CENPC (centromere protein C)
- ATP6V0A2 (ATPase H+ transporting V0 subunit a2)
- TLR4 (toll like receptor 4)
- CASP3 (caspase 3)
- DLK2 (delta like non-canonical Notch ligand 2)
- DSP (desmoplakin)
- HADHA (hydroxyacyl-CoA dehydrogenase trifunctional multienzyme complex subunit alpha)
- DKC1 (dyskerin pseudouridine synthase 1)
- FN1 (fibronectin 1)
- KIF14 (kinesin family member 14)
- GABRR2 (gamma-aminobutyric acid type A receptor subunit rho2)
- CNTNAP1 (contactin associated protein 1)
- PMP22 (peripheral myelin protein 22)
- ANXA11 (annexin A11)
- AMZ2 (archaelysin family metallopeptidase 2)
- COPB2 (coat protein complex I subunit beta 2)
- KNOP1 (lysine rich nucleolar protein 1)
- DNAJB1 (DnaJ heat shock protein family (Hsp40) member B1)
- OXCT1 (3-oxoacid CoA-transferase 1)
- CCDC92 (coiled-coil domain containing 92)
- CRYBB1 (crystallin beta B1)
- MELK (maternal embryonic leucine zipper kinase)
- PTPRK (protein tyrosine phosphatase receptor type K)
- CRISP3 (cysteine rich secretory protein 3)
- CAMK2G (calcium/calmodulin dependent protein kinase II gamma)
- TPD52L2 (TPD52 like 2)
- EPS8L2 (EPS8 signaling adaptor L2)
- PDLIM1 (PDZ and LIM domain 1)
- EXOSC1 (exosome component 1)
- AKR1C3 (aldo-keto reductase family 1 member C3)
- CAPRIN2 (caprin family member 2)
- CDC42EP2 (CDC42 effector protein 2)
- ABHD2 (abhydrolase domain containing 2, acylglycerol lipase)
- STAT5B (signal transducer and activator of transcription 5B)
- GIPC1 (GIPC PDZ domain containing family member 1)
- GPAA1 (glycosylphosphatidylinositol anchor attachment 1)
- AGK (acylglycerol kinase)
- ARL1 (ARF like GTPase 1)
- NPAS1 (neuronal PAS domain protein 1)
- GFRA3 (GDNF family receptor alpha 3)
- COASY (Coenzyme A synthase)
- NTRK2 (neurotrophic receptor tyrosine kinase 2)
- ATRN (attractin)
- DAXX (death domain associated protein)
- RPL39L (ribosomal protein L39 like)
- CETN3 (centrin 3)
- EPS8 (EGFR pathway substrate 8, signaling adaptor)
- DCK (deoxycytidine kinase)
- APOL5 (apolipoprotein L5)
- NUMA1 (nuclear mitotic apparatus protein 1)
- ZNF132 (zinc finger protein 132)
- HBQ1 (hemoglobin subunit theta 1)
- HNRNPL (heterogeneous nuclear ribonucleoprotein L)
- ADCY1 (adenylate cyclase 1)
- BBLN (bublin coiled coil protein)
- AMT (aminomethyltransferase)
- SESN1 (sestrin 1)
- AGO2 (argonaute RISC catalytic component 2)
- IKBKB (inhibitor of nuclear factor kappa B kinase subunit beta)
- ZNF586 (zinc finger protein 586)
- NALF2 (NALCN channel auxiliary factor 2)
- RETREG2 (reticulophagy regulator family member 2)
- HFE (homeostatic iron regulator)
- KDSR (3-ketodihydrosphingosine reductase)
- CTNNA1 (catenin alpha 1)
- BMAL1 (basic helix-loop-helix ARNT like 1)
- ITPK1 (inositol-tetrakisphosphate 1-kinase)
- SLC35F6 (solute carrier family 35 member F6)
- PUM2 (pumilio RNA binding family member 2)
- HEPH (hephaestin)
- CD209 (CD209 molecule)
- SBSPON (somatomedin B and thrombospondin type 1 domain containing)
- RXYLT1 (ribitol xylosyltransferase 1)
- PPP1R7 (protein phosphatase 1 regulatory subunit 7)
